# CPC002 PC3 6H-cyclopiazonic acid-10.0

Organism: Homo sapiens
Source: Enrichr library LINCS L1000 Chem Pert
Set type: genes differentially expressed after treatment with a drug or compound
Resource: https://clue.io/

Up-regulated or higher (78):
NOS3 TPM1 MNAT1 ERLIN1 TCERG1 NOL7 PLXDC1 UBQLN2 PLSCR4 SSTR3 NR0B2 SLC17A2 SLC22A5 SRGN ASRGL1 PODXL RFPL2 C5 SPPL2B CEP76 ATP2C1 RBM15B EMC7 NR0B1 COL8A2
SERPINB3 ADH5 PLXNA1 SNAPC3 POLR3F CHST5 SLC38A7 CSF2RA ANP32A ERC2 CRTAP OR2B2 FSCN1 CNTN1 RPL31 VCAN PLOD2 SLC29A1 TRAPPC3 CFAP410 FERRY3 BCKDK CENPS POP5 SLC30A10
CROCC GDI2 HSD17B11 RFX1 PHKB PLXNB1 FRS3 POLR2J RIMS2 SIKE1 BCL10 THAP11 SQLE JUN RNASEH2A CIB2 SLC35E2A ARHGAP12 EPN2 PLSCR2 SLC22A1 SPN CDHR1 GRID2 MAIP1
PLTP PLVAP SLC38A6

Down-regulated or lower (7):
- B4GALT7 (beta-1,4-galactosyltransferase 7)
- DUSP4 (dual specificity phosphatase 4)
- ERAP1 (endoplasmic reticulum aminopeptidase 1)
- GRM1 (glutamate metabotropic receptor 1)
- HUS1 (HUS1 checkpoint clamp component)
- NTRK2 (neurotrophic receptor tyrosine kinase 2)
- TDRD3 (tudor domain containing 3)
